Gene set: Rickettsia prowazekii_human_endothelial cells_GDS3848_microbe:83
Species: Homo sapiens
Database: Enrichr library Microbe Perturbations from GEO
Study: GDS3848
Set type: genes differentially expressed after infection
Resource: http://www.ncbi.nlm.nih.gov/geo/

Up-regulated or higher (466):
EFTUD2, SYN1, LINC02076, THBD, ZMPSTE24, PUM3, PCNP, HEBP1, EZH2, SNRPF, TIMP2, UPF1, ATP13A3, CDT1, ITGAV, FKBP3, LGALS3, H4C13, CEBPG, CCT8, CCT5, IFI16, GADD45GIP1, BAG1, HMGB1,
NDUFV1, PPP1R3C, NFKBIA, CLNS1A, NFKBIE, DCUN1D5, BEST1, PIGT, NPIPA1, CASP3, IRX3, IL4R, LOC101928068, PHGDH, CEBPD, CCN1, SQSTM1, RPL22L1, PEPD, KRT10, RPS4Y2, CMIP, SLC7A5, PRDX6, TMEM123,
CCNB1, CENPU, CEMP1, TIMM9, CTSL, JUN, SMOC1, TSPAN3, MAFG-AS1, THOP1, CDH24, PSMB5, SSB, TAF6, C19orf48P, MRPL9, HLA-A, PSMA2, EFNB1, HPRT1, TARS1, GMNN, PSMA3, MMADHC, SNHG1,
DSTN, SKP1, NOP16, MT1G, GNL2, CMSS1, MRPS18B, BHLHE23, CEBPB, B4GALT1, ZNF598, CLPP, DDX1, SNX6, NOP10, SNRPG, RND3, NCEH1, BCL3, CASP4, SHMT2, TCEAL3, COX5B, IFITM2, C1QBP,
ZNHIT3, GADD45A, PSMA1, KLF9, PLAU, MGST3, RNF7, SF3B2, TOMM5, RPL21, TMSB10, COX6C, NCOR2, CKS2, HOMER3, UFD1, ODC1, PSMD14, SYNGR2, PSPH, CDCA5, PSMA5, AP3D1, C12orf57, LOXL2,
RASSF1, MED10, GRB10, SYAP1, RELB, CACNA1E, MRPL19, ABR, ISG15, NOTCH2, SMOX, XBP1, ID3, SREBF1, CD81, VDAC2, PIM1, CDK1, EXOC3L2, KIAA2012, NOP56, KLF2, PIM3, BRI3, NBPF11,
ISCA2, GGCT, PSAT1, DNAJC9, METRNL, HSF1, MSH6, ERH, MRPL47, ANP32B, RPL36, DNAJC2, SMN1, TIMM13, LIMA1, NDUFB8, SAE1, TKT, PDHA1, TMEM14C, ELFN1, SUGT1, NARS1, MAP2K3, KHSRP,
ASNS, ADA, JDP2, NDUFA11, EIF3J, SOD1, EMC8, HDGF, CCNI, EEF2, LYPD1, KTN1, P3H2, NBPF19, GADD45B, SQOR, PGK1, MT1X, PRNP, SMC4, UQCRFS1, NDUFA6, NIFK, CCT3, NBPF10,
UCN2, LRP3, SELENOW, NDUFB9, CHAF1B, RRAGC, RPS3A, SLC34A3, OIP5, COX7C, NDUFB6, UBALD2, UQCRC2, ATP1B3, C11orf58, PPP2R3C, TUFM, WDR45B, MCRIP1, PCNA, HLA-E, RNF11, TNFAIP2, RTN4, OGA,
DLC1, CD44, NCAPG, ZC3H15, EPRS1, RPL19P12, ANGPTL4, IFITM3, SF3B6, NPC2, NKD2, MRPS24, RACK1, FTL, MYPOP, PSMA6, RPS15A, GMPS, SLC38A2, CMTM6, HMOX1, PLK2, FAM162A, PPP1R35, HADHB,
FOXP1, CCT2, HERPUD1, PTX3, SLC25A24, GUSB, RNF149, SCYL1, DDIT4, ILDR1, SNRPC, POU3F3, SLC25A6, NPIPB5, KLF6, ZFPM1, MRPL22, RGS10, SF3A2, PHB2, MT1H, SNHG5, ZWINT, COX7A2, CCT6A,
SLC12A7, OPTN, CLIC4, HLA-F, MYC, CEBPA, UQCRH, PWP1, EIF3K, GRK5, THOC7, RAVER1, HSP90AA1, ATXN2L, RHEB, PYCR1, ZSCAN10, MRPL14, GSTO1, ADAMTS7, KNSTRN, RPL18A, CFL1P1, ATP5MK, ITPRIP,
ISG20, NR3C1, RIGI, MRPL58, PPDPF, LDHB, UCHL1, TMEM132A, DAP3, ZBTB38, LINC02897, SCCPDH, TFPI, PMPCB, HSPA4, ZNF525, NKX1-2, RPL37, MMP17, GNG10, CTNNB1, DEK, NDUFC1, TIPARP, SEPTIN10,
RFTN1, FDX2, SGK1, BIRC2, SMNDC1, MAPT-AS1, HACL1, TJP2, MCM3, FBN1, HIRA, PLEKHO1, BTF3P11, EFNA1, COPB2, PCK2, BZW1, TXNDC17, EDN1, NEUROG3, PRPF40A, LINC01278, MT1M, DUT, HNRNPC,
EIF6, MRPL41, TBCA, LONP1, USP1, AHCY, TPM4, DKC1, RFC4, CLDN14, IER3, PRCP, RPL30, NUPR1, SH3BP5, POLR2G, SPHK1, NME1, MT1B, RPS13, SNHG32, PDLIM4, CD9, GNL3, ATP10B,
CRHR2, SEC11A, RNASEH2C, BID, MX1, H4C2, COL4A2, YIF1A, HLA-H, BASP1, RAD51, SPATA2L, MT1A, MRPS9, PSMD7, ICAM1, TAB2, FTHL17, TMA7, USP39, CHAC1, MT1E, COPRS, NBPF15, DPM1,
RANBP1, CAPG, TXNIP, PABPC3, TMEM175, LIMS3, TAX1BP1, CCL2, MT1L, MEDAG, CLTC, ECI1, NBPF3, JUNB, NPIPB6, RHBDF2, EDF1, ELOC, TAF9, SOX1, COX8A, GNG11, NDUFA7, UBXN1, PABPC1,
CXCL1, RPL39, COX5A, ADGRG1, GAR1, TBCB, GDF15, TRIB3, GLRX5, REXO2, DRAP1, FANCE, NEUROG1, RBM39, NXT1, LOC440461, CLTA, DDX39A, CHAF1A, COX14, TXNL1, MRPS21, UBE2T, MRPL32, EIF3M,
CSE1L, TYMS, TAP1, NOP58, TSFM, PALM2AKAP2, PSMG1, SRSF5, FKBP2, TOMM7, BOLA2B, LMNB2, LOC100505502, PRDX4, ARF4, RPL29

Down-regulated or lower (134):
CFB, HEXIM1, RPS15, BAIAP2-DT, PHF5A, GPR153, LCE5A, HOXC-AS3, RPS10P7, ADCY10P1, ZNF71, RPL4, RPLP1, MYL12A, KIR2DS2, ALDH3B1, MYADML2, FSCN2, RPL38, DDX5, FAM222A-AS1, TROAP, ARL6IP1, C17orf58, ADA2,
MAST3, LINC01106, GOLGA6L6, RPS29, LRRC4B, EIF1AD, C1orf198, ANKRD35, RHBDF1, RPL32, SRSF3, ATP5IF1, SYCE1L, ACY3, SRBD1, ATP5F1A, PCDHGA3, EMX1, ANKK1, ITGB7, PDCD4-AS1, RPS21, CD63, GCK, REEP6,
EIF3J-DT, UTS2R, FREM1, PFN1P2, RPL41, JARID2-AS1, DNAJA1, HS3ST3B1, MB, LOC400655, HLA-G, RPS6P6, OLFML1, GP5, TPSG1, EBNA1BP2, MGC12916, AXL, RPLP2, OXER1, LYPD5, CLEC4G, SLC25A30, PODXL, NME2,
DYNLL1, MS4A4A, RGS4, KCNQ3, NMRK2, KRT15, CDKN2C, RFPL2, LOC400464, ZC3H12D, LOC100288181, RPL35A, DHRS3, WDR6, RPL11, GPR137B, TGFBI, PCDHB16, LCE2D, ANXA1, DNM1P35, RPS4X, DNAI3, CXCL6, GALR3,
WFDC10A, MAF1, INSM2, LCE1D, ANO3, THUMPD3-AS1, DEFA5, TUBB4B, OSR1, MRFAP1, KLRK1, HSPA1A, ETFBKMT, VIM-AS1, LIM2, LECT2, LRRC8A, USF1, GKN1, HCN2, RPL36AP40, MARCKS, RPS20, IFITM5, FHOD3,
KRT18, AMOTL2, RSBN1, OAZ1, RPH3A, POU2F2, MON1A, PFKFB4, DAW1
